ISY1
Homo sapiens, Harmonizome dataset CM4AI KOLF21J CRISPRi Gene Perturbation Atlas

ISY1 splicing factor homolog (S. cerevisiae).  (NCBI Entrez Gene Database, 57461)

Set type: gene perturbation
Association: gene-gene perturbation associations by differential expression of gene A following perturbation of gene B
Measurement: gene expression by RNA-seq

Increased expression (328):
IGFL2, SNAP25, PECAM1, LYNX1, SERF1A, UBE2U, GCKR, POSTN, ARSI, BAAT, GNAT2, HPGD, C9orf152, LCN10, FAM229A, SYCE3, SFXN3, MUSK, BSND, NXPH4, AKR1C2, MUC6, GFRA3, FOXA2, TNFSF15,
IL5RA, PDZD9, OR2AG2, PAX8, PAX6, CACNA1F, GFAP, CEP295NL, B3GNT3, SLC37A2, ZC2HC1B, ACADL, PRG2, DBH, APOA1, OTX1, SPINT4, GLB1L, ZBBX, IL17C, LAG3, DNAH8, SHISA3, CYP3A43, EIF3CL,
SCIN, PCDHGA12, IL2RB, ITGB1BP2, TMC8, ETV2, CHRNB3, STK31, TNFSF9, SPAG8, FAM9B, CYP4A22, TLDC2, NPY, NKD2, FGF6, CCDC83, THEM5, LOC114841035, FMO2, FMOD, C9orf43, TMPRSS3, MAP6D1, KCND1,
OSTN, SLC22A1, LOC107986837, SDR16C5, WNT9B, SHC4, VCX3B, RBM44, SAA1, ACTA2, VN1R1, LIPT2-AS1, PRRT1B, C20orf204, CHCT1, ITPRID1, RTL5, MINAR1, SLURP2, NIBAN3, ELFN2, PTH1R, BGN, KY, ST6GALNAC2,
ALX3, CLDN23, MYOT, ATP13A4, LBHD1, SPDYE6, SLC22A14, NRN1, TSSK3, HRH1, HRH3, INHBB, SLC6A1, SLC5A9, AKAP14, MS4A4E, GPR55, SLC26A9, SOX21, SLC35D3, PLEKHD1, ZNF257, CFAP45, PRRT4, TLR2,
NHLRC1, INAFM1, ZNF575, DNASE2B, CRLF2, IRF8, ZNF280B, CCDC13, DMP1, PCDHA5, SLC26A3, ITGBL1, EFCAB3, DQX1, ERVV-1, BTNL8, BTNL9, C11orf96, ADORA1, AQP3, GFY, SCML4, MAP3K19, ZNF658, RAD51AP2,
TMED6, CCDC158, GNA15, F10, PLA2G2C, SERPINB7, NOL4L, OR56A4, KCNA6, SUPT20HL1, EXTL1, CEBPA, CST1, GLT1D1, PLET1, ROS1, P2RX3, ADGRD1, DAPL1, ZFP92, TTC16, ZNF841, EPHA10, FGR, VWF,
NR5A1, LY9, PEX11G, LYL1, VWA3A, C1orf105, SH2D4B, CDH19, CLEC4G, NXF2B, COX6A2, RGS8, PCDHGA7, CTRB1, BCL2L15, SERPINA5, SOSTDC1, SDR42E2, MFNG, SCN3B, MC5R, SRD5A2, PRR15L, ANKRD31, SLC18A3,
VTCN1, TMIGD3, DAND5, KCNN4, TMEM45B, CHST5, TRAM1L1, TMEM200B, FZD9, ITPKA, HLA-DQB1, GOLGA8M, CD177, PLA2G4D, NPIPB15, GP1BA, KCNC2, PCSK2, GNG8, ADRA2C, ADAM12, DENND2D, ZNF831, PDE11A, HLA-DMB,
KCNA5, SPRN, FAS, ART3, CARMIL3, FAAH, TCL1B, CADPS2, DUSP28, OGT, GDAP1L1, RUNDC3A, PCDHA9, SIRT4, LINC02762, WDR72, THEM6, ELP2, DOT1L, EIF3I, MYPOP, COX6B1, UQCRB, NOP58, GOT1,
ARHGDIA, FLRT1, PRKCB, PIRT, PIK3C2G, XK, AK1, AFAP1L1, BTG1, PARVG, COL5A3, CCDC163, CFAP58, FES, SBSPON, DDX47, GREB1L, GPR158, HINT1, DDX3X, TRIM45, MAPK13, NARF, SPRY4, GOLGA2,
RBL2, NIF3L1, SLC30A1, B2M, SALL4, DNAJB11, GRINA, MRPL16, RRP1B, TSPAN15, COMTD1, KDR, DLGAP1, SLC9D1, TUBA1C, BRK1, NIBAN1, RASGRP1, ZBTB3, NMNAT2, GOPC, ALG10, NNAT, SPATA33, SCN11A,
PLA2G10, ZNF581, GNB2, ADAMTS16, GPSM3, CLCN5, GNG12, GPR63, ATL2, SVIP, ZFR, TOMM40L, LRIG1, HDAC1, SHC1, MRPS14, MGAT1, NCAPG2, OLFML3, OBSCN, TSR2, ADAMTS12, WASF3, DDX20, SKP1,
EID2, HGH1, SPRY2

Decreased expression (149):
ADSS1, FLT4, PER1, FCHSD1, KIFAP3, AGA, GDF15, IAPP, MAP3K4-AS1, KLHL32, C1QTNF3, PLIN4, CRYBB1, LRRC8E, ING2, RAB3IL1, TNS2, REEP1, CYP4Z1, LHCGR, FAM78A, VWA5B1, ZIC1, BATF2, ZNF572,
HTR1E, DPPA3, ARSA, FAT2, CD247, SLC22A4, PTGER4, LOC122539214, KCTD16, SERPINB4, GBA1, STAG3, UCMA, FAM209A, OSCAR, ERN2, NANOGP8, MRPL53, CYP2C8, GRID1, ZBTB47, CFAP54, PITRM1, KIF7, CNOT1,
MINDY1, FLRT2, HACL1, PAQR4, BBS1, CYYR1, NFKBIZ, LIMD1, CORO7, NUTF2, MYBL1, TARS1, UBXN6, ANKRD46, RAD18, DYNLT2, CA2, SH2D2A, LYSMD2, ZNF350, GARIN5A, ACE, KIAA0513, MYLK3, GPC6,
AP4M1, STOM, SLC27A5, FRMD8, KLHL26, AP5S1, FZD4, KDM1A, IL1RAPL1, ZNF606, HELLS, GRIA4, FGFRL1, KANSL3, DAB1, ZFAND4, GTF2E1, MRPL42, KCTD3, SHROOM3, LPGAT1, CHAMP1, IFT56, MAP3K9, OR1F1,
FEN1, MYH11, KLC3, H4C5, ZNF488, RBM11, NTHL1, GRPEL1, COL18A1, AP1G2, ZNF562, NEK1, OVOL2, CLSTN1, SPRING1, FERMT2, PLCH1, KMT2C, PIR, RNF44, OTUD3, CHCHD2, FZD7, H2AC20, EFR3A,
INF2, PRH1, PRCP, CFAP95, ARHGAP44, RANBP1, B4GAT1, RECQL4, ZYG11A, RAD51AP1, TGFBR1, KPNB1, EIF5A, DDX21, SEC11C, PLCXD1, BABAM2, FAM169A, ANO5, HPS6, CLIC6, PITPNM1, IQCB1, SMNDC1
